Set: NHERF2 HCT116 knockdown GSE67931
Species: Homo sapiens
Database: Enrichr library RNA-Seq Disease Gene and Drug Signatures from GEO
Study: GSE67931
Set type: genes differentially expressed between conditions of a GEO RNA-seq study
Resource: http://www.ncbi.nlm.nih.gov/geo/

Up-regulated or higher (497):
ABCA2, ABCA7, ABCC3, ACACA, ACIN1, ACTB, ACTG1, ACTN4, ADAM19, ADAM9, ADGRE5, ADGRG1, ADM, AGRN, AHNAK, AHNAK2, AKAP12, AL513122, ALCAM, ALDOA, ALDOC, ANGPTL4, ANKRD10, ANKRD11, ANO1,
ANXA1, ANXA2, ANXA3, AP1S3, AP3S1, APLP2, APOBEC3G, APP, ARL4C, ARPC1B, ARPC3, ASPH, ATG12, ATP1A1, ATP2A2, ATP6AP1, ATXN2L, ATXN3, ATXN7L3B, AXL, B2M, B3GALT5, B4GALT5, BAG3, BAZ2A,
BCL2L1, BCL9L, BHLHE40, BIK, BMP1, BMP4, BNIP3, BRD2, BSG, CA9, CACUL1, CALM3, CALR, CALU, CANX, CAP1, CAPN2, CAV1, CAV2, CAVIN1, CCND1, CD109, CD151, CD44, CDC25B,
CDC42BPA, CDCP1, CDH3, CDKN1A, CELF1, CHD4, CHPF, CLDN4, CLSTN1, CLU, CNOT12, COL18A1, COL1A1, COL6A1, COL6A2, COL7A1, COL9A3, COLGALT1, COPA, COPG1, COX7C, CRABP2, CRKL, CSPG4, CTNND1,
CTSA, CTSD, CTTN, CUEDC1, CYB5R3, CYP24A1, DCBLD2, DDIT4, DDOST, DDR1, DES, DHCR24, DKK1, DLG5, DNAJA4, DNAJB1, DNM2, DOT1L, DSC2, DSG2, DST, DUSP4, DVL1, DYNLL2, ECE1,
EEF1A1, EEF1A2, EEF1D, EEF2, EFNB2, EGFR, EGR1, EHBP1L1, EHD2, EIF2S3, EIF3C, EIF3D, EIF3L, EIF4A2, ELF3, ELFN2, EMC1, ENO1, ENO2, EPHA2, EPS8L2, EREG, ERO1A, ERRFI1, EZR,
F2RL1, FAM120A, FAM3C, FAM3C2P, FASN, FAT1, FGFR1, FGFRL1, FKBP4, FLII, FLNA, FLNC, FLOT1, FOSL1, FOSL2, FSTL3, FTH1, GANAB, GAPDH, GBF1, GCN1, GDF15, GDI1, GLG1, GNL3,
GOLGA8A, GOLGA8B, GPC1, GPI, GRN, GYS1, H1-0, HDAC1, HDLBP, HK2, HLA-A, HLA-B, HLA-C, HMGA1, HMGA2, HOOK2, HPCAL1, HS3ST1, HSP90AA1, HSP90AB1, HSP90B1, HSPA1B, HSPA5, HSPA8, HSPB1,
HSPD1, HSPG2, HSPH1, HTR7, HUWE1, HYOU1, IER2, IER5L, IGF2R, IGFBP6, INF2, INTS11, INTS3, IPO5, IPO7, IRS1, ITGA3, ITGA5, ITGA6, ITGB4, ITPR3, ITPRIPL2, JADE2, JAG2, JMJD6,
JUN, JUNB, KCNH3, KCNN4, KDM3A, KDM4B, KHSRP, KIAA2013, KLK6, KLK7, KMT2D, KPNB1, KRT18, KRT19, KRT6B, KRT8, LAMA3, LAMA5, LAMB2, LAMB3, LAMC2, LASP1, LDHA, LDLR, LENG8,
LGALS1, LGALS3BP, LIF, LIMK1, LMNA, LMNB2, LOXL2, LRRK1, LTBP3, LTBP4, LTBR, LZTS2, MALL, MAT2A, MAVS, MBNL2, MCAM, MDM2, MELTF, MGAT4B, MIDN, MISP, MKI67, MKNK2, MLEC,
MLPH, MMP15, MPRIP, MROH6, MSN, MST1R, MSX1, MT-CO1, MT-CYB, MT-ND4, MT-ND4L, MT-ND5, MT2A, MTDH, MTUS1, MVP, MYADM, MYH4, MYH9, MYO15B, MYO1C, MYO1E, MYOF, NAT10, NBEAL2,
NCOR2, NDRG1, NF2, NFE2L1, NFKB2, NHERF1, NIBAN2, NOMO1, NOMO2, NOP56, NPEPPS, NPIPB5, NR1D1, NTSR1, NUP210, OAS3, OBSCN, OGA, ONECUT3, OS9, OSBPL3, P4HA1, P4HA2, P4HB, PABIR2,
PABPC1, PABPC4, PALLD, PCSK5, PCSK9, PDCD11, PDE4B, PDIA3, PDIA4, PDIA6, PDP1, PER1, PFKFB4, PFKP, PGAM1, PGK1, PHC2, PHLDA2, PIEZO1, PKD1, PKP3, PLAU, PLAUR, PLBD2, PLCD3,
PLEC, PLIN3, PLOD1, PLOD2, PLOD3, PLP2, PLXNA1, PLXNA3, PLXNB2, PMAIP1, PNN, POFUT4, POGZ, PPFIBP1, PPIB, PPP1R10, PPP1R13L, PRKCSH, PRKDC, PRPF8, PRRC2A, PTP4A1, PTPN14, PTPRF, PXN,
QSOX1, RAB3B, RABL6, RAC2, RAD23B, RANGAP1, RNF213, RPL11, RPN1, RPN2, RPS2, RPS2P5, RPS3A, RPSA, RRBP1, RUNX1, S100A10, S100A14, S100A2, S100A4, S100A6, SCD, SCNN1A, SDC4, SDF4,
SEL1L3, SEMA3B, SEMA4B, SEMA6B, SERPINB1, SERPINB6, SERPINE2, SERPINH1, SERTAD2, SFN, SHANK3, SLC16A3, SLC1A5, SLC20A1, SLC25A37, SLC26A6, SLC2A1, SLC2A3, SLC38A10, SLC3A2, SLC4A2, SLC7A5, SLC9A7, SLCO4A1, SMURF2,
SNRNP200, SOX9, SPATS2L, SPINT1, SPINT2, SPTAN1, SPTBN1, SPTBN5, SQSTM1, SRCAP, SREBF1, SRRM2, STC2, STIP1, STK39, STMN3, STRA6, STT3A, STX16, STX1A, SUMF2, SUN1, SUN2, SUSD2, SYTL1,
SYTL3, TGFA, THBS1, TIMP2, TINAGL1, TKT, TLN1, TMBIM6, TMC6, TMED2, TMEM123, TNFRSF10B, TNFRSF12A, TNFRSF6B, TNFSF9, TNRC18, TOP1, TPBG, TPCN1, TPM2, TPM4, TPT1, TRIB1, TRIM8, TRIOBP,
TRIP10, TSC22D1, TULP3, TXNRD1, TYMP, UBC, UBE2H, UBR4, UPF1, VEGFA, VIM, VMP1, WASH5P, WDR1, XPO6, XRCC6, YWHAE, YWHAG, ZBTB20, ZBTB4, ZNF385A, ZNFX1

Down-regulated or lower (497):
PTPRK, CCDC14, TIA1, TACSTD2, TP53, SLTM, RACK1, ARHGEF12, RPLP0, RASSF3, UBB, CSDE1, ID3, RPS5, RPL27, ERH, IDH2, BBLN, CYTH2, INPP4B, ZDHHC2, MTRNR2L12, EWSR1, PAPSS1, FARP1,
USP34, RBM3, EVPL, RPL15, AC255361, RPL30, SRSF9, CSNK1A1, HOXA9, PSMB5, GMFB, RPL3, RPL13, NOP53, PSMB4, SYNE2, DDX3Y, FBL, CFL1, ENAH, HMGB1, TFDP1, ETV4, ENY2, ARHGDIA,
GNG5, SHISA5, PCNA, PPIP5K2, CD81, ATP5MC3, BZW1, RAB11A, RPL36A, RPS29, ZFP36L1, BTF3, H2AZ1, RPS26, YWHAQ, RPS27, USP11, JMJD1C, ATF7IP, PRDX2, TFDP2, RPS7, RPLP2, GOLGB1, IFITM3,
MDH2, RAN, EMP1, PTMS, MACROH2A1, PPA1, JUP, HNRNPL, MTA1, PRDX5, FDFT1, CNBP, MYO6, RHOA, LUC7L3, MSI2, PEBP1, BAIAP3, DCXR, FLNB, TUBB, RPL41, PKIB, EDF1, RALY,
IGF2, GPX4, APH1A, PTPN11, CAMK2D, ATP5PB, ADH5, KHDRBS1, NIPSNAP1, PARP1, IGSF9, GTF2IP1, JPT1, CD46, MFAP2, FBRSL1, RNF43, NFAT5, PSME1, UBXN4, RPL35A, PLEKHA1, IFI27, ABCE1, PARP9,
XRCC5, RERE, DTX3L, RPS9, FAU, RPL7A, RBMX, KRR1, HNRNPK, NUCKS1, SFT2D2, ARL4A, NDUFS5, PSMA7, MIF, RPS10, WDR45B, MYL6, SBK1, NEDD4L, SINHCAF, RPL10, RPS3, TRIM28, EFHD2,
HMGB3, NDUFS6, VAT1, ARHGAP29, NLN, SMARCE1, ASAP2, APOL6, RPL32, RPS15, TP53I11, CALD1, CNN3, ACTR1A, APEX1, UBR5, MATR3, RPS6, CYC1, ZNF664, ASAP1, EIF5B, BRD3, TUFM, MT-ND3,
PPP1CC, SMCHD1, KLHL24, EIF2AK2, DDX5, VPS13A, RPL18A, RPLP1, PDZD8, SPIN1, SEMA3A, ODC1, YWHAB, NUCLEOLIN, NME1, SLC25A6, RPS27A, RPL29, STAT1, TPM3, SRP9, HNRNPC, MT-CO2, SLC25A5, PPP3CA,
CHCHD2, RPL35, ILF2, CYB5B, NPM1, SNRPA, SLC12A2, RPL9, RRM2, L3MBTL3, RANBP2, PDCD4, USP22, PRKAR1A, TMSB4X, CHD3, PARP14, HMGCS1, AFDN, XRN2, STRA13, TAOK1, MCM7, SFPQ, OLFM2,
SSX2IP, RPS28, ZC3H11A, PTMA, PDLIM5, TNFSF18, MAN1A1, CNTNAP3B, PSMD13, GSR, HNRNPA2B1, SRSF11, ITPRID2, DNPH1, AREG, TASOR2, STARD7, MT-ND6, RPL36, RPL28, HDGF, GTF2IP4, SESTD1, RC3H1, ATRX,
RPS21, RPS23, MTRNR2L1, CCT2, RPL8, SNRPB, LAMB1, TMEM106B, ZC3H13, CHMP1A, CADM4, STMN1, RPL6, RPS17, FLOT2, ZKSCAN1, ITGA2, TNIK, ATP5F1A, KPNA2, PHLDB2, CSTB, RNF141, RPL37A, YAP1,
RPL38, PAM, RPL17, CYCS, RPL10A, IFI44, DBN1, RPL4, PON2, SUB1, RHOBTB3, CBX2, KIAA0040, TNFSF4, MT-ND1, BAG6, NDUFS2, HNRNPR, ABHD10, RPS4X, SNRNP70, SH3D19, PAIP1, SMARCD1, WSB1,
GJA1, ENC1, TEAD2, LGALS9, CCAR1, PRPF40A, RPS16, RPL12, RBBP4, TMEM132A, CIRBP, TBC1D16, SLC38A1, HMGB2, PAXBP1, KDM1A, PRMT1, RPS18, PCM1, MTATP6P1, CKB, BPTF, COX6A1, CTXN1, RBBP8,
UBA52, TCF7L2, SLC25A3, SHTN1, CUX1, ZNF704, RPS4Y1, NONO, RAD21, ABL1, BRD7, SLC6A6, DECR1, RPL5, BZW2, RPL19, RPL31, CUEDC2, COTL1, HECTD1, PPP2R1A, COX6B1, TOMM20, UQCRH, RPS12,
RPS11, PSMB7, GALNT7, BTBD1, CTSB, UHMK1, GPCPD1, RPL13A, RPS20, SEMA3C, SKP1, MEGF6, ISG15, H3-3A, RPS25, LYPLA2, NDUFB9, GNAI1, MACROH2A2, HNRNPAB, HIP1R, MT-ND2, RPS14, RPL23, GSTP1,
SLC25A1, RAB13, TELO2, SET, RIGI, SOX4, NKTR, JAG1, NUDT3, BEX3, C8orf33, ABLIM1, MAGEA3, NHP2, GULP1, C12orf57, MAP1B, RPS13, OXA1L, TEAD1, SRSF5, RCN2, PTPN12, ETS2, ID2,
SF3B1, CFAP97, KITLG, EIF5A, COX4I1, PFN1, SAMD9, CTNNB1, TM4SF1, RAB11B, RPL37, IFIT1, AK3, NME2, TOP2B, RBM8A, TUBA1A, DDAH2, LY6E, MAL2, DNAJC10, MACC1, SAT1, PRDX6, SUMO2,
MT-ATP6, OSBPL8, FKBP5, ARPP19, RPL34, MARCKSL1, UBE2I, MED13, H3-3B, TUBB3, SUPT4H1, LDHB, SDHD, DNAJC22, TPI1, AOPEP, SORBS3, AC010970, UQCRB, CLDN7, MEX3A, NDUFV1, MGST1, TTC3, PIK3C2A,
CCDC50, DDX46, LAPTM4B, PSME3, GLUL, RPL22L1, APEH, RPL24, EIF3CL, RPL27A, SMG1, VOPP1, TUBA1B, COX6C, CPNE1, BST2, KLF6, SRSF6, CD24, ITGAV, CDK4, PHB2, PLEKHA4, MRPL12, YBX1,
ACSL5, EIF4A1, TXLNGY, ADGRA3, RPL18, LIMA1, ANXA11, DUSP6, RPS19, MORF4L1, CCNI, HNRNPA0, PRKACB, RBM15B, ZFP36L2, RPS8, TAP2, HNRNPM, EIF3G, UBE2E3, TMSB10, OTUB1
